Organism: Mus musculus
Source: Enrichr library Gene Perturbations from GEO
Set type: genes differentially expressed after knockdown, knockout, mutation or overexpression of the named gene
Resource: http://www.ncbi.nlm.nih.gov/geo/

Up-regulated or higher (279):
1810009A15Rik, 4833439L19Rik, Aars1, Acot7, Actb, Actc1, Actg1, Actn4, Actr3, Ahcy, Aldoa, Alyref, Angptl4, Ank, Anln, Anp32b, Anxa1, Anxa2, Anxa5, Arf1, Arf5, Arhgdia, Arpc1b, Asap1, Asns,
Atf4, Atp5c1-ps, Atp5if1, Atp5mk, Banf1, Banp, Bax, Bdnf, Bgn, Birc5, Btg2, Bud31, Calm1, Cavin1, Ccl7, Ccn2, Ccna2, Cct3, Cct7, Cct8, Cdc20, Cdca8, Cdk1, Cdk2ap1, Cdk4,
Cebpd, Cfl1, Chd4, Ckap2, Cks1b, Cks2, Col4a1, Col4a2, Col6a2, Cox6a1, Cox7a2, Cox7b, Cox7c, Ctps1, Cyb5r3, Dbi, Ddit3, Ddit4, Dnajc9, Dscaml1, Dynll1, Eef1d, Egr1, Eif3c, Eif4a3,
Elob, Emp1, Eno1b, Erdr1x, Erh, Errfi1, Esd, Fabp5, Fah, Fam162a, Fbl, Fdps, Fdx1, Fhl2, Fscn1, Ftl1-ps2, Gapdh, Gars1, Cycs, Gm10221, Gm11847, GM20253, Gng5, Gpc1, Gpr137b,
Gpr137b-ps, Gsn, Gsto1, Gstp1, H1f0, H2-M1, H2ac6, H2af-ps2, H2ax, H2az1, H2az2, H3c11, Hdgf, Hint1, Hmga2, Hmgb3, Hnrnpd, Hnrnpl, Hprt1, Hsp90aa1, Hsp90b1, Hspa5, Hspa8, Hspa9, Hspd1,
Hspe1, Hspg2, Dap, Id1, Id2, Ier2, Ier3, Il1rl1, Junb, Mpp1, Ldha, Lgals1, Lmna, Lrrc59, Lsm2, Lsm3, Lsm8, Ly6c1, Mad2l1, Magoh, Maoa, Mcm3, Mcm5, Mcm7, Mdh2,
Mgst3, Mki67, Mrpl51, Mrps14, Msn, Myh9, Myl12a, Nav2, Ndufa5, Ndufb8, Nhp2, Nop10, Nr4a1, Nrbp1, Nucleolin, Nutf2, Oaz1-ps, Id3, Pcbp1, Pcna, Pdap1, Pfkl, Pfn1, Pgam1, Pgk1,
Phb2, Pkm, Plin2, Plk2, Plp2, Polr2l, Pomp, Ppa1, Ppia, Ppp1r14b, Prdx1, Prdx6, Prl2c2, Prl2c3, Prmt1, Prnp, Psat1, Psma2, Psma3, Psmb2, Psmb3, Psmb6, Psmc6, Psmd1, Psmd14,
Psmd5, Ptma, Ptms, Ptprn, Rack1, Rad21, Ran, Ranbp1, Rbbp7, Rbfox2, Rbm3, Rbm8a, Rpa1, Rpl22l1, Rpl39l, Rpl8, Rps11, Rps2, Rps27l, Ruvbl2, S100a10, S100a11, S100a4, S100a6, Sec13,
Sec61b, Selenoh, Serpinh1, Sgk1, Spp1, Slc25a1, Slc25a4, Slc25a5, Slc7a5, Smc4, Snai1, Snrpb, Snrpd2, Snrpe, Snrpg, Snx3, Srm, Srsf2, Stip1, Stmn1, Taf10, Tagln2, Tbc1d20, Tgif2, Timm23,
Tk1, Tmed10, Tmem97, Tmsb10, Top2a, Tpi1, Tpm4, Trib3, Trim28, Tspo, Tuba1a, Tuba1b, Tuba1c, Tuba3b, Tubb3, Tubb5, Tubb6, Txn1, U2af1, U2af2, Ube2n, Ube2s, Uqcc2, Uqcr10, Uqcrq,
Vars1, Vwa7, Ybx1, Ybx3

Down-regulated or lower (321):
Plpp1, Cyp51, Fgfr1, Lum, Hk1, Mmp14, Eif2a, Nfix, Prkacb, Vegfd, Eif4a2, Postn, Srsf5, Rpl7a, Col3a1, C1ra, LOC100504882, Prrx2, Wls, Kdm3a, Pmp22, Stmp1, Rps5, Bmi1, Col1a1,
Rtraf, Ddah2, Rpl19, Tspan9, Tprg1l, Nop53, Meg3, Lox, Il11ra3, Fzd2, H19, Ndfip1, Ddx5, Hsd17b11, Gabarap, Eif1a, Emb, Atp6v1g1, Thbs1, Rrbp1, Lima1, Osmr, Prdx4, GM19491, Sptbn1,
Igf2, Gtf2i, Ptx3, Laptm4a, Ubb, Rab18, Ly6a, Svil, Pttg1ip, Dnaaf10, Foxo3, Use1, Cstb, Nfib, H2-Q7, Tapbp, Sfrp1, Nek7, Ergic3, Rpl10a, H2-D1, Eef1a1, Capza2, Rpl21, Gas5,
Smoc2, Slc44a1, Rps7, Tpp1, Sqstm1, Akap12, Lamp2, Gabarapl1, Gm11353, Litaf, Il6st, Itm2c, Serinc3, Cd99, Sgpp1, Reck, Adam19, Ctla2a, Rps23, Lpar1, Ndufs2, Npm1, Coro1b, Tspan31, Acadm,
Smim14, Vkorc1, Rin2, Rpl41, Atg12, Ctsa, Grina, Ap3d1, Six1, Uqcrh, Top1, GM19558, Npc2, Pnp, Pkd2, Naxe, Ephb3, Jund, Lrp1, Cxcl12, Dnaja1, Igsf10, Rex1bd, Rab34, Sfrp2,
Slc12a2, Idh1, Cbfb, Glmp, Man2a1, Tmed3, Pdpn, Sptan1, Ogn, Cox7a2l, Sar1a, Osbpl5, Ptgis, Rpl23a, Gng10, Nsa2, Aebp1, Mcfd2, Ghr, Ice1, Stx4a, Gstm3, Pnrc1, Clk1, Cnn3,
Col1a2, Gstm1, Twsg1, Dlk1, Xdh, B2m, Sprr1b, Pdgfra, Rps26, Trio, Cdc16, Fn1, Txndc5, Copa, Cbx6, Scp2, Ctdsp2, Sirt2, Kdelr1, Vcam1, Ptn, Crtap, Ctnnb1, Prpf6, Plpp3, Rps3a1,
Itm2b, Rnase4, Hnrnph1, Rnf11, Grcc10, Dlg1, Snx9, Marchf6, Matn2, Thbs2, Rabac1, Dcn, Nid2, Cnpy2, Tbc1d1, Saraf, Asah1, Txnip, Rps18-ps6, Sh3d19, Rragc, Ubc, Acaa1a, Maged1, Lpp,
Eef2, Psd, Ifi27, Cavin2, Anxa6, Prkar1a, Rab9, Cdkn2c, Rps28, Dnm1, Septin5, Mrfap1, Macf1, Rps19, Rpl28, Rplp0, Ctps2, Nnt, Ppp2r5a, Pabpc1, Rps15a, Rps24, Npdc1, Inpp5a, Psap, Mtch1,
F3, Eef1a2, Pcolce, Igfbp6, Snrp1c-ps2, Rras, Vcan, Nedd4, Pik3r2, Cst3, Cdo1, Zfp36l1, Sat1, Tpt1, Add1, Ctsl, Col5a2, Copz2, Rpl5, Gorasp2, Rps6, Mela, Sec61g, Cask, Ap3s1,
Man1b1, Rnaset2a, AW549877, Rpl13, Wbp1l, Vegfb, Gaa, Rpl10, Sparc, Fstl1, Arl1, Nisch, Grn, Ddx17, Nptn, Pisd, Pcdhga10, Mzt2, Mt2, Fam3c, Tbrg1, Rpl6, Tmed7, Myl12b, Rbms2,
Itgb1, Nucb1, Cpe, Flot1, Gnas, 2210419D22Rik, Pdcd4, Ppib, Calu, Aimp1, 9530068E07Rik, Anxa4, Kmt2e, Rpl22, Cpne3, Lsp1, App, Fbln2, Sox4, Cryz, Igf1r, Marcks, Mt1, Cyba, Mbtps1,
Gas1, Ctsd, Tpm1, Map1lc3b, Lamp1, Ap3b1, Cmtm3, Oga, Rmnd5a, Col5a1, Rps27rt, Rpl3, Tm7sf3, Rsrp1, Ifitm3, Wsb1, Atraid, Ppic, Naga

Gene set: Pparg OE mouse GSE2192 sample 861
Study: GSE2192
